# Minodronic acid_J82

Organism: Homo sapiens
Source: Harmonizome dataset Tahoe Therapeutics Tahoe 100M Perturbation Atlas
Set type: drug perturbation
Association: gene-drug perturbation associations by differential expression of gene following drug perturbation
Measurement: gene expression by RNA-seq

Minodronic acid perturbation in J82 cell line (Tahoe Therapeutics)

Increased expression (100):
- FN1 (fibronectin 1)
- EXT1 (exostosin glycosyltransferase 1)
- NALF1 (NALCN channel auxiliary factor 1)
- MYH9 (myosin heavy chain 9)
- PLOD2 (procollagen-lysine,2-oxoglutarate 5-dioxygenase 2)
- SERPINE1 (serpin family E member 1)
- MT2A (metallothionein 2A)
- AKAP12 (A-kinase anchoring protein 12)
- ASPH (aspartate beta-hydroxylase)
- CD44 (CD44 molecule (IN blood group))
- ERBIN (erbb2 interacting protein)
- PHACTR1 (phosphatase and actin regulator 1)
- TRIO (trio Rho guanine nucleotide exchange factor)
- DCBLD2 (discoidin, CUB and LCCL domain containing 2)
- DST (dystonin)
- FLNB (filamin B)
- AHNAK (AHNAK nucleoprotein)
- IGFBP3 (insulin like growth factor binding protein 3)
- HSP90AA1 (heat shock protein 90 alpha family class A member 1)
- SMURF2 (SMAD specific E3 ubiquitin protein ligase 2)
- ENO1 (enolase 1)
- ASAP1 (ArfGAP with SH3 domain, ankyrin repeat and PH domain 1)
- MSN (moesin)
- ACTG1 (actin gamma 1)
- LPP (LIM domain containing preferred translocation partner in lipoma)
- PALM2AKAP2 (PALM2 and AKAP2 fusion)
- VIM (vimentin)
- ACTN1 (actinin alpha 1)
- HLA-B (major histocompatibility complex, class I, B)
- PODXL (podocalyxin like)
- TMSB10 (thymosin beta 10)
- SIPA1L3 (signal induced proliferation associated 1 like 3)
- HNRNPA2B1 (heterogeneous nuclear ribonucleoprotein A2/B1)
- PTK2 (protein tyrosine kinase 2)
- YWHAB (tyrosine 3-monooxygenase/tryptophan 5-monooxygenase activation protein beta)
- ABI3BP (ABI family member 3 binding protein)
- SMYD3 (SET and MYND domain containing 3)
- NAV2 (neuron navigator 2)
- IMMP2L (inner mitochondrial membrane peptidase subunit 2)
- RPS6 (ribosomal protein S6)
- SET (SET nuclear proto-oncogene)
- LAMC1 (laminin subunit gamma 1)
- WNT5B (Wnt family member 5B)
- VCL (vinculin)
- RAI14 (retinoic acid induced 14)
- INTS6 (integrator complex subunit 6)
- ZSWIM6 (zinc finger SWIM-type containing 6)
- TPM1 (tropomyosin 1)
- MACF1 (microtubule actin crosslinking factor 1)
- RBMS3 (RNA binding motif single stranded interacting protein 3)
- COL5A1 (collagen type V alpha 1 chain)
- MAP4K4 (mitogen-activated protein kinase kinase kinase kinase 4)
- AGAP1 (ArfGAP with GTPase domain, ankyrin repeat and PH domain 1)
- EIF4G3 (eukaryotic translation initiation factor 4 gamma 3)
- RAD51B (RAD51 paralog B)
- PTPRG (protein tyrosine phosphatase receptor type G)
- MICAL2 (microtubule associated monooxygenase, calponin and LIM domain containing 2)
- NAV1 (neuron navigator 1)
- CCND1 (cyclin D1)
- PRELID2 (PRELI domain containing 2)
- RNF213 (ring finger protein 213)
- TEAD1 (TEA domain transcription factor 1)
- HSP90AB1 (heat shock protein 90 alpha family class B member 1)
- CAVIN1 (caveolae associated protein 1)
- ZNF432 (zinc finger protein 432)
- SLIT2 (slit guidance ligand 2)
- PLEC (plectin)
- ANXA2 (annexin A2)
- FNDC3B (fibronectin type III domain containing 3B)
- PKM (pyruvate kinase M1/2)
- TMSB4X (thymosin beta 4 X-linked)
- PDLIM5 (PDZ and LIM domain 5)
- PABPC1 (poly(A) binding protein cytoplasmic 1)
- THSD4 (thrombospondin type 1 domain containing 4)
- GNB1 (G protein subunit beta 1)
- KRT7 (keratin 7)
- SEMA5A (semaphorin 5A)
- TPM3 (tropomyosin 3)
- FLNA (filamin A)
- TLE4 (TLE family member 4, transcriptional corepressor)
- CD59 (CD59 molecule (CD59 blood group))
- TNIP1 (TNFAIP3 interacting protein 1)
- LIMCH1 (LIM and calponin homology domains 1)
- PTPRF (protein tyrosine phosphatase receptor type F)
- CALD1 (caldesmon 1)
- TENM3 (teneurin transmembrane protein 3)
- FARP1 (FERM, ARH/RhoGEF and pleckstrin domain protein 1)
- SDK1 (sidekick cell adhesion molecule 1)
- DOCK5 (dedicator of cytokinesis 5)
- ITGA3 (integrin subunit alpha 3)
- STAT1 (signal transducer and activator of transcription 1)
- RALY (RALY heterogeneous nuclear ribonucleoprotein)
- NCOR2 (nuclear receptor corepressor 2)
- CLIC4 (CLIC family member 4)
- FHIT (fragile histidine triad diadenosine triphosphatase)
- SEPTIN9 (septin 9)
- TPT1 (tumor protein, translationally-controlled 1)
- TFPI (tissue factor pathway inhibitor)
- ABL2 (ABL proto-oncogene 2, non-receptor tyrosine kinase)
- FOXP1 (forkhead box P1)

Decreased expression (100):
UGCG, FTH1, FTL, ATP13A3, NUP58, HSPA5, GOLGA4, UBA6, NDRG1, SOD2, CCNL1, ARF4, PLIN2, NAMPT, SRP54, SUCO, TSC22D2, ADM, TFG, SEC61A1, CXCL8, HILPDA, SPAG9, USP3, DPM1,
PIK3C2A, NOP58, KMT2E, RLF, RBPJ, ERO1A, ZNF292, BHLHE40, DENND4C, TPD52, PTBP3, NPEPPS, SEC24A, WDR45B, RYBP, UFM1, SLC2A3, ARRDC3, COPB1, HSP90B1, MARCHF6, MAP4K5, ZFP36L1, LCORL, QKI,
RAB18, ANKRD10, ZMYM2, RIOK3, MLF1, NUP153, BTG1, ADAM9, LOX, WSB1, KDM3A, RAB8B, INSIG2, ESYT2, TAF1D, MINDY2, DNAJC25, MMAB, SEC31A, TRAM1, NFKBIZ, TBC1D23, CTSD, TMEM41B, RNMT,
ANXA1, JUN, HELZ, GAPDH, TAX1BP1, IARS1, EIF2A, DHX36, WTAP, GPRC5A, TGFB2, FOSL1, RICTOR, COG5, KDM5B, SPTY2D1, SLC25A36, PJA2, ADAM17, WAC, PLK2, RNF145, OLA1, ECT2, COG6
